Set: zuclopenthixol-4843
Species: Homo sapiens
Database: Harmonizome dataset CMAP Signatures of Differentially Expressed Genes for Small Molecules
Set type: small molecule perturbation
Association: gene-small molecule associations by differential expression of gene following small molecule perturbation
Measurement: gene expression by microarray

Increased expression (100):
- ACLY (ATP citrate lyase)
- AHNAK2 (AHNAK nucleoprotein 2)
- AKAP11 (A-kinase anchoring protein 11)
- APP (amyloid beta precursor protein)
- AQP3 (aquaporin 3 (Gill blood group))
- ARTN (artemin)
- ATN1 (atrophin 1)
- ATP6V1A (ATPase H+ transporting V1 subunit A)
- BIRC3 (baculoviral IAP repeat containing 3)
- BMERB1 (bMERB domain containing 1)
- CASP2 (caspase 2)
- CD44 (CD44 molecule (IN blood group))
- CDC25C (cell division cycle 25C)
- CDK20 (cyclin dependent kinase 20)
- CEMIP (cell migration inducing hyaluronidase 1)
- CEP164 (centrosomal protein 164)
- CFLAR (CASP8 and FADD like apoptosis regulator)
- CGA (glycoprotein hormones, alpha polypeptide)
- CHST3 (carbohydrate sulfotransferase 3)
- CSGALNACT1 (chondroitin sulfate N-acetylgalactosaminyltransferase 1)
- DUSP4 (dual specificity phosphatase 4)
- EAF2 (ELL associated factor 2)
- ERCC4 (ERCC excision repair 4, endonuclease catalytic subunit)
- FOXA1 (forkhead box A1)
- FSCN1 (fascin actin-bundling protein 1)
- GABRA2 (gamma-aminobutyric acid type A receptor subunit alpha2)
- GAMT (guanidinoacetate N-methyltransferase)
- GEM (GTP binding protein overexpressed in skeletal muscle)
- GINS4 (GINS complex subunit 4)
- GJB3 (gap junction protein beta 3)
- GLRX (glutaredoxin)
- GNL3L (G protein nucleolar 3 like)
- GULP1 (GULP PTB domain containing engulfment adaptor 1)
- GUSBP3 (GUSB pseudogene 3)
- HMGCR (3-hydroxy-3-methylglutaryl-CoA reductase)
- IFI6 (interferon alpha inducible protein 6)
- IL1B (interleukin 1 beta)
- IL4R (interleukin 4 receptor)
- INSIG1 (insulin induced gene 1)
- ISG20 (interferon stimulated exonuclease gene 20)
- JUN (Jun proto-oncogene, AP-1 transcription factor subunit)
- KLF3 (KLF transcription factor 3)
- KLF6 (KLF transcription factor 6)
- KLHL24 (kelch like family member 24)
- LDLR (low density lipoprotein receptor)
- LIF (LIF interleukin 6 family cytokine)
- LPIN1 (lipin 1)
- LSS (lanosterol synthase)
- MAFF (MAF bZIP transcription factor F)
- MALL (mal, T cell differentiation protein like)
- MED18 (mediator complex subunit 18)
- MTCL1 (microtubule crosslinking factor 1)
- MVD (mevalonate diphosphate decarboxylase)
- MVK (mevalonate kinase)
- NDRG1 (N-myc downstream regulated 1)
- NEU1 (neuraminidase 1)
- NFKBIL1 (NFKB inhibitor like 1)
- NFRKB (nuclear factor related to kappaB binding protein)
- NPTX1 (neuronal pentraxin 1)
- OAS1 (2'-5'-oligoadenylate synthetase 1)
- PATZ1 (POZ/BTB and AT hook containing zinc finger 1)
- PCDHA5 (protocadherin alpha 5)
- PGM3 (phosphoglucomutase 3)
- PHLDA1 (pleckstrin homology like domain family A member 1)
- PIGO (phosphatidylinositol glycan anchor biosynthesis class O)
- PLAU (plasminogen activator, urokinase)
- PLAUR (plasminogen activator, urokinase receptor)
- PLCD1 (phospholipase C delta 1)
- PMAIP1 (phorbol-12-myristate-13-acetate-induced protein 1)
- POLM (DNA polymerase mu)
- PPP1R15A (protein phosphatase 1 regulatory subunit 15A)
- PRKCE (protein kinase C epsilon)
- PSMB2 (proteasome 20S subunit beta 2)
- QKI (QKI, KH domain containing RNA binding)
- RABGAP1 (RAB GTPase activating protein 1)
- RELB (RELB proto-oncogene, NF-kB subunit)
- RNFT1 (ring finger protein, transmembrane 1)
- SEC23A (SEC23 homolog A, COPII component)
- SLCO4C1 (solute carrier organic anion transporter family member 4C1)
- SMAD3 (SMAD family member 3)
- SNAPC3 (small nuclear RNA activating complex polypeptide 3)
- SPTBN2 (spectrin beta, non-erythrocytic 2)
- SQLE (squalene epoxidase)
- SRCAP (Snf2 related CREBBP activator protein)
- ST3GAL1 (ST3 beta-galactoside alpha-2,3-sialyltransferase 1)
- TMEM242 (transmembrane protein 242)
- TPPP3 (tubulin polymerization promoting protein family member 3)
- TRIM16 (tripartite motif containing 16)
- TRIM2 (tripartite motif containing 2)
- TRIM23 (tripartite motif containing 23)
- TRIM29 (tripartite motif containing 29)
- TTC33 (tetratricopeptide repeat domain 33)
- ULBP2 (UL16 binding protein 2)
- WIPI1 (WD repeat domain, phosphoinositide interacting 1)
- WNK1 (WNK lysine deficient protein kinase 1)
- XRCC2 (X-ray repair cross complementing 2)
- ZBTB22 (zinc finger and BTB domain containing 22)
- ZMYND8 (zinc finger MYND-type containing 8)
- ZNF609 (zinc finger protein 609)
- ZNF652 (zinc finger protein 652)

Decreased expression (93):
- ACP3 (acid phosphatase 3)
- ZNF205 (zinc finger protein 205)
- MUC3B (mucin 3B, cell surface associated)
- SECTM1 (secreted and transmembrane 1)
- STAG3L4 (STAG3 cohesin complex component like 4 (pseudogene))
- FLJ21369
- PPP1R9A (protein phosphatase 1 regulatory subunit 9A)
- MTNAP1 (mitochondrial nucleoid associated protein 1)
- C1orf21 (chromosome 1 open reading frame 21)
- INPP5J (inositol polyphosphate-5-phosphatase J)
- STON1 (stonin 1)
- VASH2 (vasohibin 2)
- SPTLC3 (serine palmitoyltransferase long chain base subunit 3)
- EXD3 (exonuclease 3'-5' domain containing 3)
- RGS2 (regulator of G protein signaling 2)
- C2 (complement C2)
- SNTA1 (syntrophin alpha 1)
- FGD1 (FYVE, RhoGEF and PH domain containing 1)
- ADM (adrenomedullin)
- RLN1 (relaxin 1)
- GEMIN8 (gem nuclear organelle associated protein 8)
- ZNF701 (zinc finger protein 701)
- FAM186A (family with sequence similarity 186 member A)
- ANKEF1 (ankyrin repeat and EF-hand domain containing 1)
- AP3M2 (adaptor related protein complex 3 subunit mu 2)
- MACF1 (microtubule actin crosslinking factor 1)
- CACNA2D2 (calcium voltage-gated channel auxiliary subunit alpha2delta 2)
- RNF43 (ring finger protein 43)
- EML4 (EMAP like 4)
- FBXL7 (F-box and leucine rich repeat protein 7)
- SAYSD1 (SAYSVFN motif domain containing 1)
- PMCH (pro-melanin concentrating hormone)
- ERCC2 (ERCC excision repair 2, TFIIH core complex helicase subunit)
- SCML2 (Scm polycomb group protein like 2)
- TSGA10 (testis specific 10)
- PER3 (period circadian regulator 3)
- TM6SF1 (transmembrane 6 superfamily member 1)
- H2AC16 (H2A clustered histone 16)
- GNG4 (G protein subunit gamma 4)
- PMEL (premelanosome protein)
- STEAP4 (STEAP4 metalloreductase)
- OVGP1 (oviductal glycoprotein 1)
- INO80D (INO80 complex subunit D)
- EDAR (ectodysplasin A receptor)
- MRPL52 (mitochondrial ribosomal protein L52)
- TUBA3C (tubulin alpha 3c)
- EMSY (EMSY transcriptional repressor, BRCA2 interacting)
- NT5DC3 (5'-nucleotidase domain containing 3)
- HHAT (hedgehog acyltransferase)
- H4C4 (H4 clustered histone 4)
- TUT7 (terminal uridylyl transferase 7)
- OPHN1 (oligophrenin 1)
- CEL (carboxyl ester lipase)
- WDR91 (WD repeat domain 91)
- ARHGDIG (Rho GDP dissociation inhibitor gamma)
- CRYBG3 (crystallin beta-gamma domain containing 3)
- PCDHB8 (protocadherin beta 8)
- ELOA2 (elongin A2)
- TNFRSF13B (TNF receptor superfamily member 13B)
- S100A9 (S100 calcium binding protein A9)
- FAM131A (family with sequence similarity 131 member A)
- TMEM53 (transmembrane protein 53)
- FLJ22184
- CACNG1 (calcium voltage-gated channel auxiliary subunit gamma 1)
- NDUFAF5 (NADH:ubiquinone oxidoreductase complex assembly factor 5)
- SAMD9 (sterile alpha motif domain containing 9)
- ERMAP (erythroblast membrane associated protein (Scianna blood group))
- H2AC15 (H2A clustered histone 15)
- TMEM184C (transmembrane protein 184C)
- ZC3H3 (zinc finger CCCH-type containing 3)
- KIF13A (kinesin family member 13A)
- BRINP2 (BMP/retinoic acid inducible neural specific 2)
- TCHH (trichohyalin)
- TIGD6 (tigger transposable element derived 6)
- ZNF552 (zinc finger protein 552)
- CENPC (centromere protein C)
- HOXC10 (homeobox C10)
- KHDRBS3 (KH RNA binding domain containing, signal transduction associated 3)
- ROBO3 (roundabout guidance receptor 3)
- MTSS2 (MTSS I-BAR domain containing 2)
- RUNDC3B (RUN domain containing 3B)
- KLHL29 (kelch like family member 29)
- KREMEN2 (kringle containing transmembrane protein 2)
- SLC34A2 (solute carrier family 34 member 2)
- KLF13 (KLF transcription factor 13)
- CHRM3 (cholinergic receptor muscarinic 3)
- GATA4 (GATA binding protein 4)
- ERN2 (endoplasmic reticulum to nucleus signaling 2)
- VPS33A (VPS33A core subunit of CORVET and HOPS complexes)
- PCK1 (phosphoenolpyruvate carboxykinase 1)
- CCDC88C (coiled-coil and HOOK domain protein 88C)
- ZNF747 (zinc finger protein 747)
- DUSP9 (dual specificity phosphatase 9)
